# AB-09-AD74_0.01uM

Organism: Homo sapiens
Source: Harmonizome dataset NIBR DRUG-seq U2OS MoA Box Gene Expression Profiles
Set type: drug perturbation
Association: gene-drug perturbation associations by differential expression of gene following drug perturbation
Measurement: gene expression by RNA-seq

Dose=0.01uM, (1S,3S)-3-[[3-[2-(3,5-dimethylpyrazol-1-yl)pyridin-4-yl]imidazo[1,2-a]pyridin-6-yl]amino]cyclohexan-1-ol, Activin Receptor Like Kinase 5 (ALK5 TbetaR-I) Inhibitors targeting TGFBR1 (Novartis, 146680955)

Increased expression (32):
TMEM258, FAU, RPL35, S100A6, COX6A1, SSR4, RPL36, UXT, ATP5MF, RPS16, LGALS1, UQCR11, NDUFA11, PTRHD1, UBC, NDUFB11, RPL30, COX5B, MRPL41, RPL10A, RPS19, RPS10, RPS3, NDUFA2, BOLA2B,
RPLP2, NDUFB7, ZNF90, PSMB6, C12orf57, PFDN5, DDTL

Decreased expression (1):
HLA-B

Link: https://pubchem.ncbi.nlm.nih.gov/compound/146680955
